Organism: Homo sapiens
Source: Enrichr library LINCS L1000 Chem Pert
Set type: genes differentially expressed after treatment with a drug or compound
Resource: https://clue.io/

Up-regulated or higher (18):
- HLA-DRA (major histocompatibility complex, class II, DR alpha)
- C6orf62 (chromosome 6 open reading frame 62)
- ARHGAP33 (Rho GTPase activating protein 33)
- FAM234B (family with sequence similarity 234 member B)
- VPS26C (VPS26 endosomal protein sorting factor C)
- NPBWR2 (neuropeptides B and W receptor 2)
- PNLIPRP2 (pancreatic lipase related protein 2 (gene/pseudogene))
- TMEM230 (transmembrane protein 230)
- ARL2BP (ARF like GTPase 2 binding protein)
- ZNF821 (zinc finger protein 821)
- CIB2 (calcium and integrin binding family member 2)
- ENPP1 (ectonucleotide pyrophosphatase/phosphodiesterase 1)
- NFIB (nuclear factor I B)
- NPM1 (nucleophosmin 1)
- DPM3 (dolichyl-phosphate mannosyltransferase subunit 3, regulatory)
- BAZ2A (bromodomain adjacent to zinc finger domain 2A)
- ZNF83 (zinc finger protein 83)
- RENBP (renin binding protein)

Down-regulated or lower (8):
ALDH9A1, JPT2, LYRM1, ALDOA, RAB11B, KNL1, FRMPD4, CLEC1B

Set: CPC004 PC3 6H-amodiaquin dihydrochloride dihydrate-10.0
